Alpelisib_NCI-H1792
Homo sapiens, Harmonizome dataset Tahoe Therapeutics Tahoe 100M Perturbation Atlas

Alpelisib perturbation in NCI-H1792 cell line (Tahoe Therapeutics)

Set type: drug perturbation
Association: gene-drug perturbation associations by differential expression of gene following drug perturbation
Measurement: gene expression by RNA-seq

Increased expression (100):
FN1 GAPDH CAMK1D FAM20C NHS SOD2 IMMP2L FNDC3B MAGI2 SIPA1L1 ABTB2 CD44 NTN4 HMGA2 LRMDA EXT1 RAD51B MYC GLCCI1 PDE4D VIM NRG1 AHNAK GRB10 PLOD2
LHFPL2 PCBP2 PSD3 LOX SEPTIN9 INTS6 PARP14 HSPA5 SAMD9 SMAD3 KYNU IFI44L SP100 DST SQSTM1 MECOM ITPR1 EDIL3 PAPPA ZNF804A ZSWIM6 LDHA APLP2 ATXN1 PRKCA
LOXL2 B2M ENO1 ASPH HSP90AA1 ERO1A GLIS3 SFTPA2 SYT1 AADAC EIF2AK2 ANXA2 SVIL STAT1 MSRB3 TGFB1 RNF213 CSGALNACT1 IFI6 PTGS2 PMEPA1 MAML3 RPLP0 EHBP1 CANX
AGAP1 GRIK5 CUX1 INPP4B GFPT2 MX1 NAV1 DPYD ECE1 VCL CACNA2D3 MBNL1 MAML2 HNRNPA2B1 LRP1B SLC7A11 ADAMTS14 EXOC4 MX2 KCTD16 FTH1 MYO10 PCDH7 PNPT1 DYNC1H1

Decreased expression (100):
- NAMPT (nicotinamide phosphoribosyltransferase)
- GOLGA4 (golgin A4)
- NDRG1 (N-myc downstream regulated 1)
- NPC1 (NPC intracellular cholesterol transporter 1)
- KDM2A (lysine demethylase 2A)
- HIF1A (hypoxia inducible factor 1 subunit alpha)
- ELL2 (elongation factor for RNA polymerase II 2)
- CXCL8 (C-X-C motif chemokine ligand 8)
- UBA6 (ubiquitin like modifier activating enzyme 6)
- USP34 (ubiquitin specific peptidase 34)
- RBM39 (RNA binding motif protein 39)
- KMT2C (lysine methyltransferase 2C)
- PRRC2C (proline rich coiled-coil 2C)
- AKAP9 (A-kinase anchoring protein 9)
- ZNF292 (zinc finger protein 292)
- ZFC3H1 (zinc finger C3H1-type containing)
- SRP54 (signal recognition particle 54)
- TMEM165 (transmembrane protein 165)
- HSP90B1 (heat shock protein 90 beta family member 1)
- SEC24A (SEC24 homolog A, COPII component)
- RBMS3 (RNA binding motif single stranded interacting protein 3)
- COG5 (component of oligomeric golgi complex 5)
- TTC3 (tetratricopeptide repeat domain 3)
- PTPN12 (protein tyrosine phosphatase non-receptor type 12)
- SEC31A (SEC31 homolog A, COPII component)
- GFPT1 (glutamine--fructose-6-phosphate transaminase 1)
- KMT2E (lysine methyltransferase 2E (inactive))
- DENND4A (DENN domain containing 4A)
- SETD5 (SET domain containing 5)
- SS18 (SS18 subunit of BAF chromatin remodeling complex)
- SBF2 (SET binding factor 2)
- PTEN (phosphatase and tensin homolog)
- RBPJ (recombination signal binding protein for immunoglobulin kappa J region)
- ESYT2 (extended synaptotagmin 2)
- MINDY2 (MINDY lysine 48 deubiquitinase 2)
- EIF2AK3 (eukaryotic translation initiation factor 2 alpha kinase 3)
- ACBD3 (acyl-CoA binding domain containing 3)
- VEGFA (vascular endothelial growth factor A)
- SPAG9 (sperm associated antigen 9)
- CHD1L (chromodomain helicase DNA binding protein 1 like)
- SEC23A (SEC23 homolog A, COPII component)
- SEC24D (SEC24 homolog D, COPII component)
- JMJD1C (jumonji domain containing 1C)
- MEF2A (myocyte enhancer factor 2A)
- MTSS1 (MTSS I-BAR domain containing 1)
- RPS2 (ribosomal protein S2)
- TAS2R14 (taste 2 receptor member 14)
- AKAP12 (A-kinase anchoring protein 12)
- OSMR (oncostatin M receptor)
- KTN1 (kinectin 1)
- APBB2 (amyloid beta precursor protein binding family B member 2)
- ITCH (itchy E3 ubiquitin protein ligase)
- COPB1 (coat protein complex I subunit beta 1)
- ARHGAP5 (Rho GTPase activating protein 5)
- GPAT3 (glycerol-3-phosphate acyltransferase 3)
- DTNA (dystrobrevin alpha)
- IBTK (inhibitor of Bruton tyrosine kinase)
- STC1 (stanniocalcin 1)
- TBC1D15 (TBC1 domain family member 15)
- CTNND1 (catenin delta 1)
- FAM3C (FAM3 metabolism regulating signaling molecule C)
- RNF149 (ring finger protein 149)
- LRRC8C (leucine rich repeat containing 8 VRAC subunit C)
- JARID2 (jumonji and AT-rich interaction domain containing 2)
- RBM25 (RNA binding motif protein 25)
- RUNX1 (RUNX family transcription factor 1)
- AKAP13 (A-kinase anchoring protein 13)
- MT2A (metallothionein 2A)
- RAB5A (RAB5A, member RAS oncogene family)
- SREBF2 (sterol regulatory element binding transcription factor 2)
- POM121 (POM121 transmembrane nucleoporin)
- SOS2 (SOS Ras/Rho guanine nucleotide exchange factor 2)
- LRRC49 (leucine rich repeat containing 49)
- SPRED1 (sprouty related EVH1 domain containing 1)
- PELI1 (pellino E3 ubiquitin protein ligase 1)
- PPFIBP1 (PPFIB scaffold protein 1)
- CALU (calumenin)
- DAB2 (DAB adaptor protein 2)
- COPA (coat protein complex I subunit alpha)
- NKTR (natural killer cell triggering receptor)
- KDM7A (lysine demethylase 7A)
- CD55 (CD55 molecule (Cromer blood group))
- SEC22A (SEC22 homolog A, vesicle trafficking protein)
- DUSP5 (dual specificity phosphatase 5)
- GNA12 (G protein subunit alpha 12)
- MYO1B (myosin IB)
- PIK3C2A (phosphatidylinositol-4-phosphate 3-kinase catalytic subunit type 2 alpha)
- UACA (uveal autoantigen with coiled-coil domains and ankyrin repeats)
- UGCG (UDP-glucose ceramide glucosyltransferase)
- SUCO (SUN domain containing ossification factor)
- CD109 (CD109 molecule)
- EGFR (epidermal growth factor receptor)
- DGKD (diacylglycerol kinase delta)
- TAF15 (TATA-box binding protein associated factor 15)
- MON2 (MON2 regulator of endosome-to-Golgi trafficking)
- POM121C (POM121 transmembrane nucleoporin C)
- NBAS (NBAS subunit of NRZ tethering complex)
- GOLT1B (golgi transport 1B)
- RICTOR (RPTOR independent companion of MTOR complex 2)
- KCNK1 (potassium two pore domain channel subfamily K member 1)
